# Marine Product Honaucin Nrf2-Are GSE93558 1

Organism: Mus musculus
Source: Enrichr library RNAseq Automatic GEO Signatures Mouse
Set type: genes differentially expressed between conditions of a GEO RNA-seq study

Up-regulated or higher (250):
7530416G11Rik, 9130230L23Rik, Abhd4, Acbd6, Acvrl1, Adprm, Afp, Akr1b8, Aldh1a3, Aldh4a1, Aldoa, Anxa11, Arl2bp, Atg4d, Atp6v0e, Baiap2, Bend6, Best1, Bloc1s3, Blvrb, Cadps, Card19, Casc3, Cass4, Cat,
Ccdc159, Ccr2, Cd300a, Cd300lb, Cdc42bpg, Cds2, Cebpa, Cebpb, Cebpzos, Cep95, Chpf2, Chrm4, Clca3a2, Clec4d, Clpp, Coq8b, Creg1, Crem, Csrnp2, Ctf2, Cyb561d1, Cyb5a, D5Ertd579e, Dclre1b, Ddx6,
Dennd5b, Dgat2, Dnah14, Dnajb4, Dtx2, Dusp4, Duxf5, Eaf1, Eid2, Eid3, Eif2b2, Epha2, Esd, Evi2, Fbxo30, Fbxo40, Fbxo46, Fosl1, Fth1, Ftl1, Fzd5, G6pdx, Gabarapl1, Gclm, Gm10293,
Gm10300, Gm10327, Gm12816, Gm15823, Gm17828, Gm18180, Gm2541, Gm5828, Gm5909, Gm6061, Gm6505, Gm6871, Gm7204, Gm8818, Gm9493, Gnat3, Gorab, Gpat3, Grb2, Hip1r, Hmox1, Htatip2, Hyal2, Ica1l, Ier3,
Ighmbp2, Il11, Il13ra2, Inpp4a, Jag1, Klc3, Klf6, Klhl26, Lcmt2, Lcor, Lgr4, Lrtm3, Maff, Mafg, Map1b, Mdm2, Mindy1, Mmp2, Mogat1, Mon1a, Msantd3, Mterf1b, Mttp, Mypop, Nabp1,
Naif1, Napa, Ncf2, Ninj1, Nr1h2, Nudt8, Nup210l, Nupr2, Osm, P2rx5, Pafah2, Parp16, Pcna-ps2, Pde8b, Pex13, Phc2, Phlda1, Phrf1, Piwil2, Pkp2, Plekha3, Plekhb2, Plk2, Ppp2r5b, Prdx1,
Prmt2, Procr, Prss36, Prune1, Ptgir, Ptpn23, Rab33b, Rab43, Rbak, Rhob, Rit1, Rmc1, Rnasek, Rnf183, Rusc2, Sack1h, Selenok, Serinc2, Serpinb9, Sesn2, Sh2d5, Sh3bgrl3, Sirt3, Six4, Slc11a1,
Slc14a1, Slc16a5, Slc25a33, Slc39a4, Slc3a2, Slc40a1, Slc48a1, Slc67a2, Slc7a11, Slpi, Smarcd3, Smco1, Smim1, Smim3, Snrpc, Snx15, Snx16, Sp4, Sqstm1, Srxn1, Sumf2, Supt7l, Syvn1, Taf1c, Taf7,
Tamalin, Tax1bp3, Tbc1d23, Me1, Thap1, Them4, Tlcd2, Tlcd3a, Tmbim1, Tmem130, Tmem214, Tmem35b, Tmem92, Tmem9b, Tmub1, Tprkb, Treml4, Trim16, Trmt44, Trp53i13, Tuba4a, Tubb2a, Txnrd1, Txnrd3, Tymp,
Ubap1, Ubc, Ube2q2l, Urgcp, Utp23, Vcp-rs, Vegfa, Vps37c, Vps72, Wdr54, Zdhhc18, Zfand5, Zfp157, Zfp229, Zfp408, Zfp54, Zfp60, Zfp677, Zfp747l1, Zfp882, Zfp935, Zfp949, Zfp97, Zscan29, Zwint

Down-regulated or lower (250):
2700099C18Rik 6030458C11Rik 9930022D16Rik Abcb7 Abcd2 Acaca Adap2 Agtpbp1 Ahnak AIM1 Amer1 Hap1 Arfgef3 Arhgap19 Arhgef6 Arl10 Atl3 Atm Rad54l Atrx Aunip AW554918 B230219D22Rik Bbs7 Birc6 Cbx3
Cc2d2a Ccar2 Ccdc181 Ccdc191 Ccdc50 Ccdc88a Ccng2 Cd101 Cd300ld3 Cdk5rap2 Cenpe Cep135 Cep15 Cep164 Cep290 Cep68 Cetn3 Cfap68 Chmp3 Cip2a Ckap2l Ckap5 Clasp2 Clip1 Cog5
Csad Ctnnal1 D3Ertd751e Dcaf17 Dck Ddit3 Ddx11 Ddx17 Ddx43 Depdc1a Dipk1a Dock11 Dock2 Dse Dusp28 Dync1h1 Dync2li1 Ebag9 Enc1 Enox2 Fbl-ps2 Fbxo48 Fer Fkbp15 Fra10ac1
Frmd4b Fut8 Fv1 Rufy3 G2e3 Gabpb2 Galnt1 Galnt7 Gas7 Gatm Glb1l Gm10146 Gm11110 Gm12345 Gm12397 Gm14292 Gm14295 Gm14322 Gm14403 Gm15950 Gm17334 Gm27029 Gm28439 Gm44451 Gm4724
Gm4925 Gm6741 Gm9821 Gnb5 Gpr65 Gzmm H2bc26 H3c14 H4c18 Herc2 Hltf Hmmr Hnrnpr Hnrnpul1 Hoxb7 Hsp90b1 Htr1b Hyls1 Ift172 Ift81 Rif1 Ints10 Itga4 Itgam Itpr1
Kbtbd7 Kif14 Kif16b Kif18b Kif21b Klhl23 Knl1 Lrba Lrr1 Lyrm9 Macf1 Man2a1 Pcm1 Mcee Mlh1 Mllt3 Mns1 Mrpl23-ps1 Msi2 Mtr Mtres1 Myo5a Nagk Nbn Noc2l
Nono Nostrin Pbx2 Pcnt Pfkfb1 Phf6 Pid1 Pkd2l2 Plcb4 Pnp2 Pola1 Ppp1ccb Ppp1r12b Prkca Prss16 Pspc1 Ptk2 Ptrhd1 Rab3a Rad54b Ranbp3l Rev3l Rexo5 Rfx5 Rgs11
Rnasel RP24-364D22.6 Rpl39-ps1 Rpl7a-ps3 Rragb Rsrc1 Rwdd2a Saxo6 Scaper Scd1 Sla Septin10 Serpinb12 Sfxn2 Sirpb1a Slc12a6 Slc25a35 Slc6a12 Slk Smc1a Smc2 Smc6 Smchd1 Smim10l1 Snx2
Spata6 Spidr Spink5 Sppl2b Stag1 Steep1 Strbp Supt16 Syncrip Tardbp Tbc1d31 Tbl1xr1 Tcf4 Tdrd3 Thtpa Tifab Tln1 Tln2 Tlr7 Tlr8 Tmem116 Tmem156 Tmem38b Tnfrsf26 Top2a
Tst Tyw3 U2surp Uaca Utrn Vamp5 Vav3 Vps13b Vps13c Vps41 Vti1a Vwa8 Wdfy4 Wdr35 Zbtb18 Zbtb35 Zdhhc23 Zfp1010 Zfp28 Zfp386 Zfp658 Zfp966 Zhx3 Zyg11a

Study: GSE93558
